Organism: Homo sapiens
Source: Enrichr library LINCS L1000 Chem Pert
Set type: genes differentially expressed after treatment with a drug or compound
Resource: https://clue.io/

Up-regulated or higher (142):
GSTM1, CD84, ATP2B3, IFI44L, APOA1, HS2ST1, XBP1, DIPK2B, PREPL, DCTD, RTN3, CCR9, FOXL1, ABLIM1, APOE, CASC3, ATP2B2, CNPPD1, NPRL3, GNL3L, UBE2C, SLC26A1, CDC27, HNF4G, ESR1,
DGCR6L, ITM2B, AURKA, OPRM1, HAB1, ENC1, KAZALD1, PKP3, ATP6V0A2, WASHC3, CERS4, AK2, DHRS7, CEP76, JMJD7, SOS2, POLR1C, STXBP1, HUNK, KAZN, ARL4A, ANP32A, GYS1, MTMR7, IL21R,
DCAF6, OR2B2, AKAP13, HNRNPH3, NR1H2, OSM, BNIP3L, RREB1, MRPL24, LOXL1, CREB3L1, ARPC2, NUP214, CFH, LOC145678, LAMB4, ELAVL2, CCDC106, HLTF, GDF10, ARSD, ENPP1, FAM163A, HUS1, DDIT4,
HEBP1, NOP14-AS1, USP14, APMAP, CARMIL1, AKR1B1, TMT1A, CNOT3, CAMK2G, ASB1, PCK2, CREBL2, DNTTIP2, NSUN5, AAK1, ABCE1, CLDN7, P4HTM, ART3, CCDC177, TGFBR1, MPC2, AGO2, ABCA1, GMDS,
MTMR8, JPT2, ZNF329, PTK2B, UTP14A, ANXA11, SYK, AP2S1, TBC1D1, GGCX, HNRNPAB, CYP1A2, AP1M2, NABP1, DLEC1, DDB2, ASB4, CHMP4A, MBNL2, ARHGAP33, DDX28, PRPF18, KIF18B, LILRB3, ARL6IP1,
FOXC2, ADAP2, HYMAI, CDC14B, STAT3, ATF1, APOOL, HLF, APOBEC3A, NPAS1, FRS2, ERBB3, UBQLN2, ADH5, ATG9A, EIF4B, SH3BP5

Down-regulated or lower (119):
GPATCH3 STAT5B AP3S2 PPP1R14B DNPH1 ZNHIT2 ZNF783 TSPAN6 HESX1 ZNHIT3 AKTIP AMOT DDX3X ETFB CENPE EVX1 COX7C BABAM2 NQO2 COL19A1 SMNDC1 TP53BP1 ACKR1 MUC1 POU5F1P4
SORBS3 CDC123 RECK CAPRIN1 NUP62 MYO10 CHIC2 NUS1P3 KNOP1 CD7 POU2F1 TBC1D9B CDC14A VAT1 ACVRL1 NIPSNAP1 RNH1 FDFT1 DPY19L2P2 DEFB1 B4GALT7 HROB IL4R TMCO1 ZNF787
CEP85 GM2A ADCY2 MTDH DCTN5 ZC2HC1C DAXX ZNF79 GTF2A1 CXCL13 RAC2 ADAMTS2 PPP2R5B ATP5PB RPL18 ASB1 DENR ACBD3 CAPNS1 EID1 DPYD MAPKAPK2 WSB2 EYA2 ATP5MJ
ZNF862 EGFR CAPN9 HHEX DEGS1 RREB1 COQ8A COMT BLNK ACTR5 SOX11 RGS5 CDC42EP2 ZNHIT6 COL4A3 BMAL1 HBS1L BLOC1S1 REEP4 EML4 PHKG2 CREBBP BTN3A1 PKLR NPEPL1
FOXD3 ASB9 CPPED1 GYG2 FGA RPA1 IKBKE ARHGAP1 ALPG PPARG KAT6A CEBPB ESRRA DTNA CAMK2B HAVCR1 EIF4A1 DDR2 PLXNA1

Gene list: CPC004 HA1E 6H-teniposide-10.0
